Organism: Homo sapiens
Source: Enrichr library LINCS L1000 Chem Pert
Set type: genes differentially expressed after treatment with a drug or compound
Resource: https://clue.io/

Up-regulated or higher (53):
- KCNJ3 (potassium inwardly rectifying channel subfamily J member 3)
- P2RY2 (purinergic receptor P2Y2)
- MAPRE3 (microtubule associated protein RP/EB family member 3)
- KLK13 (kallikrein related peptidase 13)
- ITIH4 (inter-alpha-trypsin inhibitor heavy chain 4)
- NPAS2 (neuronal PAS domain protein 2)
- CCNC (cyclin C)
- EPS8L2 (EPS8 signaling adaptor L2)
- EID1 (EP300 interacting inhibitor of differentiation 1)
- NRSN2 (neurensin 2)
- PPP1R7 (protein phosphatase 1 regulatory subunit 7)
- F3 (coagulation factor III, tissue factor)
- NUDT18 (nudix hydrolase 18)
- NSUN6 (NOP2/Sun RNA methyltransferase 6)
- NUDT2 (nudix hydrolase 2)
- RREB1 (ras responsive element binding protein 1)
- ARHGAP22 (Rho GTPase activating protein 22)
- ITGB4 (integrin subunit beta 4)
- ANGPT2 (angiopoietin 2)
- AGER (advanced glycosylation end-product specific receptor)
- COX7C (cytochrome c oxidase subunit 7C)
- WNT7A (Wnt family member 7A)
- MRPL24 (mitochondrial ribosomal protein L24)
- NPAS1 (neuronal PAS domain protein 1)
- CPA2 (carboxypeptidase A2)
- XK (X-linked Kx blood group antigen, Kell and VPS13A binding protein)
- PPP2R5A (protein phosphatase 2 regulatory subunit B'alpha)
- MAPKBP1 (mitogen-activated protein kinase binding protein 1)
- CHML (CHM like Rab escort protein)
- SLC5A6 (solute carrier family 5 member 6)
- DRD1 (dopamine receptor D1)
- IGFALS (insulin like growth factor binding protein acid labile subunit)
- WSB2 (WD repeat and SOCS box containing 2)
- HSPA1L (heat shock protein family A (Hsp70) member 1 like)
- KIR2DS3 (killer cell immunoglobulin like receptor, two Ig domains and short cytoplasmic tail 3)
- ABHD5 (abhydrolase domain containing 5, lysophosphatidic acid acyltransferase)
- IFNW1 (interferon omega 1)
- CFLAR (CASP8 and FADD like apoptosis regulator)
- ARHGAP19 (Rho GTPase activating protein 19)
- C6orf62 (chromosome 6 open reading frame 62)
- KDM4A (lysine demethylase 4A)
- IGF2R (insulin like growth factor 2 receptor)
- DTX2 (deltex E3 ubiquitin ligase 2)
- BBIP1 (BBSome interacting protein 1)
- PRR16 (proline rich 16)
- PKLR (pyruvate kinase L/R)
- NOX4 (NADPH oxidase 4)
- LHCGR (luteinizing hormone/choriogonadotropin receptor)
- DNASE2 (deoxyribonuclease 2, lysosomal)
- PMS2P3 (PMS1 homolog 2, mismatch repair system component pseudogene 3)
- PPIA (peptidylprolyl isomerase A)
- GTF2E1 (general transcription factor IIE subunit 1)
- CCND2 (cyclin D2)

Down-regulated or lower (188):
ABCA5, ABCA6, ABCC5, ABCF1, ACO2, ACTB, ADAM11, ADAMTS12, ADAMTS2, ADCK2, ADCY10, ADGRE5, AHNAK, AHSP, AK2, AMACR, AMDHD2, ANGPTL2, AOAH, AOX1, APEH, APOBEC3G, APOBR, AQP1, AQP7,
ARHGAP25, ARHGAP32, ARID5B, ARIH2, ARL1, ARPC2, ASB1, ASMT, ASPHD1, ASPN, ATP9A, ATXN7L1, AUH, AURKA, BABAM2, BAD, BAIAP2, BBS4, BHLHE40, BNIP3L, BSPRY, C12orf43, C2CD2, CA14, CA7,
CALM1, CAMK1G, CAPNS1, CAPRIN1, CARMIL1, CASP3, CASP6, CCDC30, CCL5, CCN2, CCNL1, CCNT2, CCT8, CD163, CD63, CDC42EP4, CEP83, CES3, CHIC2, CIAO3, CLCN7, CLN5, CNOT4, CNOT6, CNTLN,
CNTNAP2, COL10A1, COL19A1, COL4A3, COL5A1, COMMD8, COPS7A, CSH1, CSNK1A1, CTF1, CTNNAL1, CTRL, CTSD, CYLD, CYP27B1, CYSLTR1, DAXX, DMAC2L, DNAJA3, DNALI1, DOC2B, DSG2, DSN1, DUS1L, EAF2,
EED, EHMT1, EID1, EIF2B3, ELAC1, ELF5, EML3, EPHA3, ESPL1, ETV7, EXOSC7, FAM13A, FAM149B1, FBXL6, FDFT1, FGFR2, FKBPL, FLAD1, FMO5, FOXA2, FTCD, GAL, GAS2, GFPT1, GJB1,
GNA12, GNPDA1, GPATCH1, GRIN2C, GYS1, HAND2, HCN2, HDGFL3, HEBP1, HIKESHI, HLF, HLTF, HNRNPH2, HOXD10, HOXD11, HROB, HSF4, HSPB7, HSPH1, HTR3B, IARS2, IGF2R, IQGAP1, JMJD6, JPT2,
KAT6A, KIF14, KLHL21, LSM14A, MELK, METRN, NGRN, NNT, NRAS, NREP, NUP93, OSGIN1, OXCT1, PARP1, PCM1, PHGDH, PPP2R5B, PRR15L, PSMD2, PSME2, PTK2B, RAC2, RHOV, SGCB, SH3BP5,
SKIC2, SLC25A14, SMIM2, SMNDC1, STAT3, STAT5B, SYPL1, TIMP2, TMCO1, TMEM230, YJU2, ZC2HC1C, ZNF586

Set: CPC011 PC3 24H-triptolide-10.0
